Gene set: PAK2 knockdown 96h HCC515
Species: Homo sapiens
Database: Enrichr library L1000 Kinase and GPCR Perturbations
Set type: genes differentially expressed after knockdown, knockout, mutation or overexpression of the named gene
Resource: https://clue.io/

Up-regulated or higher (300):
ABCC6, ACRV1, ACSM5, ADAM22, ADCY9, ADORA3, AKIP1, ALDH3B2, AMH, ANKRD10, ANKRD34C, ANKRD36, AOAH, APOB, APOBEC3A, ARHGAP28, ARHGEF38, ARL2BP, ATF7IP, AURKA, AXIN1, B4GALT1, BAZ2B, BCHE, BRD3OS,
BTRC, C11ORF48, C14orf93, C5AR2, CAD, CAMKK2, CARD14, CASP10, CCDC15, CCNI, CCNK, CDK10, CENPE, CEP295, CEP83, CHAC1, CINP, CKLF, CLCN4, CLEC4E, CLPP, CNOT4, CNTLN, COL8A1, COPZ1,
COQ4, CPSF1, CR1, CRHR2, CRISPLD2, CTTN, CUZD1, DCAF10, DCAF7, DDO, DEFB1, DENND2D, DFFB, DGCR11, DHX34, DIAPH2-AS1, DMTF1, DOCK5, DOCK9, DYM, DYNC2LI1, DYRK1A, ERC1, EXOC7, EXTL3,
FAXDC2, FFAR2, FGFBP1, FLRT1, FPR3, FRAS1, FRY, FSCN3, GABRD, GLI2, GNA11, GPATCH2, GPR132, GPR137, GPR27, GSTCD, GTF2IRD1, GUK1, GUSBP11, H2BC6, H3-4, HAAO, HCAR3, HDGF, HLA-DMA,
HLA-F-AS1, HMGCR, HNF4G, HOXC13, HSPB1, ICE2, IFT54, IGLL3P, IGSF6, IL17A, IL18R1, IL19, IL1RAPL2, IL25, IL36RN, INSL6, IQSEC3, ITPR2, KCND1, KIF14, KIR3DL1, KLHL18, KRT19P2, LGI2, LILRA1,
LMTK1, MAP2K1, MAU2, MC3R, MDH2, MEAK7, MED18, MFAP1, MOGS, MORF4L1, MORF4L2, MRPL33, MS4A2, MSR1, MTAP, MTF2, MTMR3, MTNR1A, MUC4, MYCNOS, MYH4, MYO15B, NAG18, NCOR1, NDE1,
NEUROD2, NF1, NFATC3, NFKB2, NHLH2, NMBR, NME8, NPAP1, NPY4R, NPY6RP, NRAS, NRF1, NRG1, NUP88, ODF1, OGA, OIP5, ONECUT1, OR12D3, OR1G1, OR3A2, OR3A3, OTULINL, OXT, PABPN1,
PAEP, PASK, PCDH11X, PCDHA2, PCDHGA9, PDC, PDCD1LG2, PER3, PFN2, PGCKA1, PGRMC1, PHACTR4, PHF20, PHF20L1, PIAS4, PIK3R3, PKDREJ, PLA2R1, PLSCR4, PMAIP1, PMCH, PNN, PPARD, PPIP5K1, PPP1R7,
PRCC, PRDM5, PROC, PRRC2B, PTPRB, PTPRJ, PTTG2, QTRT1, RAB11FIP5, RANBP10, RARS2, RBKS, RBM12, RNF40, RPL19, RPL7, RPRM, RPS14, RPS6KA6, RRAS, RXRA, SAP130, SCRN3, SEC31B, SEMA3C,
SERPINB13, SERPINF1, SETBP1, SGCB, SHMT2, SIGLEC9, SLC13A1, SLC15A1, SLC1A7, SLC25A13, SLC25A30, SLC34A2, SLC6A20, SLC7A8, SMCP, SMIM8, SMYD3, SNRPA, SNX29P2, SNX3, SNX7, SOCS7, SPO11, SRY, STAT5B,
STIMATE, STX2, SULT1C2, SYMPK, SYT5, TAAR3P, TACR3, TAF5L, TAF7, TAS2R14, TAS2R4, TCF4, TIAM2, TLR3, TLR7, TLR8, TMEM94, TMUB2, TNFAIP2, TNFRSF9, TP73, TRAIP, TRGV5, TRIM3, TRPC1,
TSC22D3, TSSK1B, TTC22, TTLL5, TUBB7P, TULP2, UBTF, UBXN8, USP29, VENTX, VPS11, WDR45B, WNT3, WWC2, ZFP69B, ZFR, ZMAT5, ZNF10, ZNF205-AS1, ZNF471, ZNF480, ZNF576, ZNF652, ZNF81, ZNF839

Down-regulated or lower (300):
AANAT, ABCC9, ABHD6, ABTB2, ACADS, ADAMTS7, ADORA1, AIRIM, AKAP4, ALDOAP2, ALX3, AMPD1, ANK1, ANKRD53, APC2, ARHGEF9, ASMT, ASNSD1, ASRGL1, ATP11A, ATP1A2, ATP1B2, ATP5F1C, BBOF1, BFSP2,
BMP8A, BMPR1A, C10orf95, C13ORF41, C22orf31, CA4, CACNA1E, CACNA1S, CACNB1, CACNG1, CAMK2G, CAPN11, CASQ2, CC2D1A, CCAR2, CD74, CDK20, CEMP1, CERT1, CHIA, CHORDC1, CHRNE, CLK3, CNGB3, CNNM1,
COG7, CPT1A, CROCC, CRY2, CRYGD, CRYZ, CYP39A1, DALRD3, DCHS2, DDX43, DIAPH2, DLEC1, DNAH7, DNAJB12, DNAJB14, DNAJC16, DSCAM, DSCC1, DUS4L, EEF1A1, EIF1, EIF3K, ELOA2, EPB41L5, ERC2-IT1,
ERCC6L, ERMAP, ERP44, ESRRB, F2RL2, FAIM2, FAM182B, FAM3A, FANCC, FBXO24, FCN2, FHL2, FLT4, FMNL1, FOXE3, FOXL1, FSHB, FZD9, GATA1, GCC1, GEMIN8, GFI1, GFRA3, GHSR, GLRA2,
GOLGA4, GOT1, GRIA3, GRIP1, GRN, GTF3C3, H2BC3, HCRT, HEXA, HGH1, HMGXB3, HNF4A, HPS1, HRC, HS6ST1, HTR4, HTR5A, HTR7, HTR7P1, HUNK, HYDIN, IFNA6, IGF2R, IGHA1, INPP4B,
ITIH5, KCNC3, KCNH4, KCNN1, KDM1A, KIF25-AS1, KIR3DX1, KLHL1, L2HGDH, LAMA1, LAPTM5, LCN1, LDB3, LENEP, LIG4, LIMK1, LIMK2, LINC01565, LLGL1, LMOD1, LOC399904, LOC400084, LOC730101, LRPPRC, LRRC3,
LSM14A, LZTS1, MAG, MARCHF5, MATN1, MBL1P, MELTF, MKRN3, MPL, MRPL49, MSX1, MTA2, MTCH2, MTFR1, MTHFR, MTMR9, MTSS2, MVD, MYBPH, MYH15, MYL11, MYL4, MYO7B, NDUFV1, NECTIN1,
NKX2-5, NPPA, NXPE4, OBSCN, OPRL1, OR2H2, OR7A5, OSBPL7, PACC1, PANK3, PARM1, PCCA, PCDHA5, PCYT1B, PDE11A, PDE6A, PDX1, PEX7, PHAF1, PHF3, PHKG1, PIGC, PIK3C2G, PKNOX2, PLA2G3,
PLA2G5, PLXNB3, POLR2B, POP1, POPDC2, POU3F4, POU6F1, PPP1R3D, PRKAA1, PSMA3, PSPN, RAB3IL1, RAB40A, RASL10A, RBFA, RBM12B-AS1, RDH8, RIPK2, RPL3L, RPS15A, RPS24, RPS6KA2, RRBP1, SAGE1, SAMD14,
SARDH, SAXO6, SCAMP2, SCAMP3, SCAND2P, SCN5A, SEC14L4, SEMA4G, SEMG2, SEPHS1, SETMAR, SGCA, SHANK1, SHH, SIRT5, SLC49A3, SLC52A1, SLC5A5, SLIT1, SMOX, SOX14, SPACA1, SPAG11A, SPAG11B, SPTB,
SRC, SSTR5, ST20, ST8SIA3, STAG1, SUPT20H, SYTL2, TAB1, TACR1, TBC1D29P, TBX10, TCEAL2, TCL6, TCP10L, TCTA, TDRD12, TFDP3, THAP3, THAP4, TLN2, TMEM238L, TNC, TNNC2, TNNI2, TOP2B,
TPR, TRAK2, TTF1, TTLL1, TUBA4B, TULP1, UBC, UBXN4, UCP3, UFD1, UNC93A, USP2, UTP11, WFDC8, WNT1, WTAP, YIPF2, YPEL1, ZIC4, ZMPSTE24, ZNF16, ZNF292, ZNF484, ZNF611, ZNF696
